Gene set: PCCA
Organism: Homo sapiens
Source: Harmonizome dataset CM4AI KOLF21J CRISPRi Gene Perturbation Atlas
Set type: gene perturbation
Association: gene-gene perturbation associations by differential expression of gene A following perturbation of gene B
Measurement: gene expression by RNA-seq
propionyl CoA carboxylase, alpha polypeptide. The protein encoded by this gene is the alpha subunit of the heterodimeric mitochondrial enzyme Propionyl-CoA carboxylase. PCCA encodes the biotin-binding region of this enzyme. Mutations in either PCCA or PCCB (encoding the beta subunit) lead to an enzyme deficiency resulting in propionic acidemia. Multiple transcript variants encoding different isoforms have been found for this gene.[provided by RefSeq, May 2010] (NCBI Entrez Gene Database, 5095)

Increased expression (234):
CBLN3, GJA3, RNF17, PLEKHG7, STKLD1, CD5, CSRP3, SLC5A1, WDR87, DUXB, IZUMO3, FABP9, CYP26C1, ANXA10, OR51B5, HPR, TNFRSF14, IRF8, PTPRC, OASL, FOXD1, SLFN14, ACTL10, CD1C, SPINK4,
ZEB2, SLC28A2, CELA1, CLEC5A, ANKK1, PLK5, TMEM121, PNOC, ATOH8, ACOT12, MPL, LCN10, TJP2, NDST4, PCDHB4, RRAD, HBA1, FETUB, GFAP, OPRL1, SLC39A5, ANKRD34A, GNAT3, CPLX3, HAPLN2,
CIMIP2B, NHLH2, HBG2, ALX4, SPEM1, RHCG, TCERG1L, DUSP9, ELOVL3, OTOR, FRG2C, PTH1R, LORICRIN, DRC5, TEX53, LITAFD, EXOC1L, LOC124902436, MEIOSIN, PPDPFL, GARIN6, JAML, CRACDL, TAF9B, ACSL5,
FOXC2, HAL, C7orf57, UTS2, ATP2B3, CLDN22, CCR3, PRR4, MYOT, SLC9A3, APOBEC1, GPR85, COX8C, DOK2, TSPAN1, SPATA22, OR51M1, GCSAM, GATA1, KL, SLC22A8, LTB, ASIC3, SLAMF1, SP5,
ZNF474, MKRN3, WFDC6, WFDC8, ADAM2, OAZ3, ALDH3B1, MAB21L2, CYS1, TRIM55, PCDHGA7, FOXE3, EMX2, SCML4, GNG8, LRRC32, EDN2, CLDN34, CDC20B, EFCAB9, SYNE3, AQP7, CRYBB2, CLRN2, KRT222,
COL17A1, TIPE2, TSPAN16, PLA2G2A, KCNA7, CASQ1, TM4SF19, PPP1R27, WNT2, SFTA2, EVI2A, GOLGA8O, RAD9B, SH2D1B, LHX3, LY96, TF, PIP, TPPP2, ACSBG2, GFRAL, DLX3, PRSS33, IP6K3, TRABD2B,
SLC38A3, EBF2, SGCG, CACNG3, BTBD19, SCIN, APOL4, EPN3, CD8A, RTN4RL1, ABCD2, CSNK2A3, PARP15, ASCL5, PODN, A1CF, IFITM10, EFEMP2, CYP2C19, FUT6, HAVCR1, RBP4, CHRNA10, GPAT2, CDH22,
PITX1, CD34, ZXDC, AOC1, SLC10A6, FADS6, DSPP, SPINT4, SLC39A8, ACAD9, NEK1, CUL4A, PDZD7, UPP2, ANGPT4, NR1I2, SLC35C1, SMC6, HDAC8, TBC1D24, CALHM6, C2CD5, HEATR1, BANP, MARCHF6,
PCDH8, CHTF8, ZBTB18, CHMP1B, SLC16A8, FAM209B, LPIN3, NTHL1, MBLAC1, PTPRG, FTSJ3, TMBIM6, BTBD3, ZRANB3, PIGS, TAF15, ADCY7, STK17B, PPP2R5A, PIP5K1A, SNX10, MTA1, ERBB2, IVNS1ABP, CPVL,
SUN1, IRGQ, IRF6, PIGT, NDC1, SMC1A, MOV10, EPSTI1, DGLUCY

Decreased expression (118):
CSTL1 TNFRSF6B IL2RB PTX3 ATP1A4 AIPL1 PRR22 GPR55 NWD2 SLC6A3 SOX7 SNAI2 NPC1L1 ZBBX OPN1SW BTK BTC BMP8B ARHGAP36 LRG1 TNFSF13 WLS SLC39A4 ARHGEF15 HMSD
RIMBP2 CA10 ZNF324B EPPIN DLX4 MAGED4 ANXA1 PADI1 LYL1 CRHR1 CXCL1 ARMCX5-GPRASP2 SFT2D2 SLC2A9 KCNQ4 GPR34 FDXACB1 DND1 INSYN2B ESPNL PCSK1 CXorf58 LINC02798 PCCA ALG10B
BMI1 GPBAR1 MYL10 BIK AXDND1 NDFIP2 GOLGA6L4 DEPTOR EBF4 CCDC152 REC114 SMAD9 NXNL2 EPPK1 FAM8A1 CCDC63 INKA1 TSSK6 MTG2 PABPC4L ADRM1 PLXDC1 GABPB2 KLF10 NCOA6
TSC22D2 DORIP1 MARK2 ZRSR2 TXN2 CASK PLIN5 TMSB15C KIF22 YES1 GDE1 JAKMIP1 UBL4A BCKDHA APOBEC2 CLU MBOAT1 ZNF365 PITHD1 GLTP DHX35 C3orf18 SEC61A1 CENPX ZSCAN32
KIZ GPALPP1 SLC25A12 ZNF75A SSR3 RCSD1 WRAP53 USP35 ZFYVE27 NCK1 YOD1 AFF3 MRM3 RTEL1 LRRC20 ATXN1 CCNE2 SNRNP48
